Organism: Homo sapiens
Source: Enrichr library LINCS L1000 Chem Pert
Set type: genes differentially expressed after treatment with a drug or compound
Resource: https://clue.io/

Up-regulated or higher (31):
ARHGEF2, ASNS, CARS1, CBS, CD44, CEBPG, CHAC1, DDX10, GARS1, GCH1, HLA-DQA1, IGFBP2, KLF4, MARS1, MOCOS, NEBL, PCK2, PHGDH, PMAIP1, PSAT1, PYCR1, SHMT2, SLC38A1, SLC7A1, STC2,
TRIB3, TSC22D3, WARS1, XBP1, YARS1, ZNF91

Down-regulated or lower (6):
GABRP, HSPA1A, SLC2A5, SORL1, TGM2, TNFSF10

Set: LJP008 A549 24H-garcinol-10
